Organism: Homo sapiens
Source: BioGRID ORCS
Library: CRISPRi Targeted Transcription Factor Library (Kampmann, 2022) (CRISPRi, inhibition, dCas9-BFP-KRAB)
Format: Pool, phenotype screen
Genes scored: 3598
Analysis: MAGeCK-iNC
Study: Leng K (2022), PMID 36303069

Hits (106):
- REST (RE1 silencing transcription factor): Gene Score 1.74
- FOXS1 (forkhead box S1): Gene Score 1.33
- ZBED4 (zinc finger BED-type containing 4): Gene Score 1.07
- MLX (MAX dimerization protein MLX): Gene Score 1.03
- RFX7 (regulatory factor X7): Gene Score 0.975
- CXXC1 (CXXC finger protein 1): Gene Score 0.956
- ZNF619 (zinc finger protein 619): Gene Score 0.942
- ZNF148 (zinc finger protein 148): Gene Score 0.832
- FOXP4 (forkhead box P4): Gene Score 0.823
- SP1 (Sp1 transcription factor): Gene Score 0.775
- JUNB (JunB proto-oncogene, AP-1 transcription factor subunit): Gene Score 0.754
- SIX4 (SIX homeobox 4): Gene Score 0.699
- ZIC2 (Zic family zinc finger 2): Gene Score 0.696
- NRF1 (nuclear respiratory factor 1): Gene Score 0.672
- FOXD1 (forkhead box D1): Gene Score 0.652
- TWIST1 (twist family bHLH transcription factor 1): Gene Score 0.644
- KLF1 (KLF transcription factor 1): Gene Score 0.624
- TP53 (tumor protein p53): Gene Score 0.615
- BCL6 (BCL6 transcription repressor): Gene Score 0.593
- ZIC3 (Zic family zinc finger 3): Gene Score 0.585
- TBX18 (T-box transcription factor 18): Gene Score 0.584
- NTC: Gene Score -0.423
- ATF5 (activating transcription factor 5): Gene Score 0.566
- ELK3 (ETS transcription factor ELK3): Gene Score 0.537
- E4F1 (E4F transcription factor 1): Gene Score 0.522
- SREBF1 (sterol regulatory element binding transcription factor 1): Gene Score 0.487
- KLF16 (KLF transcription factor 16): Gene Score 0.481
- MSANTD3 (Myb/SANT DNA binding domain containing 3): Gene Score 0.479
- BBX (BBX high mobility group box domain containing): Gene Score 0.465
- WIZ (WIZ zinc finger): Gene Score 0.465
- ZNF22 (zinc finger protein 22): Gene Score 0.461
- ARNT (aryl hydrocarbon receptor nuclear translocator): Gene Score 0.461
- GMEB1 (glucocorticoid modulatory element binding protein 1): Gene Score 0.447
- NANOGNB (NANOG neighbor homeobox): Gene Score 0.445
- MLXIP (MLX interacting protein): Gene Score 0.444
- ZNF684 (zinc finger protein 684): Gene Score 0.44
- CREBZF (CREB/ATF bZIP transcription factor): Gene Score 0.439
- CHAMP1 (chromosome alignment maintaining phosphoprotein 1): Gene Score 0.431
- DACH1 (dachshund family transcription factor 1): Gene Score 0.429
- NR5A2 (nuclear receptor subfamily 5 group A member 2): Gene Score 0.41
- ZNF518B (zinc finger protein 518B): Gene Score 0.406
- KLF17 (KLF transcription factor 17): Gene Score 0.405
- NFYA (nuclear transcription factor Y subunit alpha): Gene Score 0.404
- TRERF1 (transcriptional regulating factor 1): Gene Score -0.41
- SOX18 (SRY-box transcription factor 18): Gene Score -0.412
- TEAD3 (TEA domain transcription factor 3): Gene Score -0.416
- ZNF341 (zinc finger protein 341): Gene Score -0.418
- ZBTB7C (zinc finger and BTB domain containing 7C): Gene Score -0.42
- TFAP4 (transcription factor AP-4): Gene Score -0.422
- ATF7 (activating transcription factor 7): Gene Score -0.425
- ZBTB14 (zinc finger and BTB domain containing 14): Gene Score -0.428
- ZNF713 (zinc finger protein 713): Gene Score -0.43
- RORB (RAR related orphan receptor B): Gene Score -0.43
- FOXN3 (forkhead box N3): Gene Score -0.437
- SOX11 (SRY-box transcription factor 11): Gene Score -0.458
- ZNF432 (zinc finger protein 432): Gene Score -0.459
- ZNF576 (zinc finger protein 576): Gene Score -0.473
- NR2E1 (nuclear receptor subfamily 2 group E member 1): Gene Score -0.491
- NEUROD4 (neuronal differentiation 4): Gene Score -0.492
- ZNF787 (zinc finger protein 787): Gene Score -0.498
- EN1 (engrailed homeobox 1): Gene Score -0.525
- CENPT (centromere protein T): Gene Score -0.526
- ZNF567 (zinc finger protein 567): Gene Score -0.534
- ZSCAN2 (zinc finger and SCAN domain containing 2): Gene Score -0.547
- KLF6 (KLF transcription factor 6): Gene Score -0.555
- TLX3 (T cell leukemia homeobox 3): Gene Score -0.562
- MAFF (MAF bZIP transcription factor F): Gene Score -0.564
- HSF4 (heat shock transcription factor 4): Gene Score -0.573
- GTF3A (general transcription factor IIIA): Gene Score -0.591
- ZBTB38 (zinc finger and BTB domain containing 38): Gene Score -0.606
- ATOH8 (atonal bHLH transcription factor 8): Gene Score -0.609
- GATA2 (GATA binding protein 2): Gene Score -0.638
- STAT3 (signal transducer and activator of transcription 3): Gene Score -0.657
- ZNF143 (zinc finger protein 143): Gene Score -0.71
- GLYR1 (glyoxylate reductase 1 homolog): Gene Score -0.715
- ZBTB17 (zinc finger and BTB domain containing 17): Gene Score -0.733
- BPTF (bromodomain PHD finger transcription factor): Gene Score -0.758
- GLIS1 (GLIS family zinc finger 1): Gene Score -0.764
- PRR12 (proline rich 12): Gene Score -0.768
- HMG20A (high mobility group 20A): Gene Score -0.773
- TERF2 (telomeric repeat binding factor 2): Gene Score -0.775
- POU3F2 (POU class 3 homeobox 2): Gene Score -0.776
- DLX5 (distal-less homeobox 5): Gene Score -0.79
- ZNF335 (zinc finger protein 335): Gene Score -0.803
- ZNF629 (zinc finger protein 629): Gene Score -0.807
- ZNF513 (zinc finger protein 513): Gene Score -0.814
- ZNF281 (zinc finger protein 281): Gene Score -0.82
- ZNF462 (zinc finger protein 462): Gene Score -0.823
- SOX9 (SRY-box transcription factor 9): Gene Score -0.825
- FOXK2 (forkhead box K2): Gene Score -0.858
- ZBTB2 (zinc finger and BTB domain containing 2): Gene Score -0.873
- CEBPB (CCAAT enhancer binding protein beta): Gene Score -0.873
- KAT7 (lysine acetyltransferase 7): Gene Score -0.886
- PREB (prolactin regulatory element binding): Gene Score -0.942
- ZNF574 (zinc finger protein 574): Gene Score -0.947
- THAP4 (THAP domain containing 4): Gene Score -0.988
- HMGA1 (high mobility group AT-hook 1): Gene Score -0.99
- MBD6 (methyl-CpG binding domain protein 6): Gene Score -1.21
- ZC3H8 (zinc finger CCCH-type containing 8): Gene Score -1.23
- ZNF532 (zinc finger protein 532): Gene Score -1.35
- ZNF207 (zinc finger protein 207): Gene Score -1.52
- ZNF260 (zinc finger protein 260): Gene Score -1.78
- ZNF827 (zinc finger protein 827): Gene Score -1.82
- SON (SON DNA and RNA binding protein): Gene Score -2.36
- ZNF830 (zinc finger protein 830): Gene Score -3.08
- SOX2 (SRY-box transcription factor 2): Gene Score -3.72

Screen: Regulation of phagocytosis in iAstrocyte
Genes with a significant negative gene score are enriched in a population with reduced phagocytosis upon KO, suggesting the gene normally enhances phagocytosis|Genes with a significant positive gene score are enriched in a population with increased phagocytosis upon KO, suggesting the gene normally inhibits phagocytosis
Cells: iAstrocyte (hiPSC-derived astrocyte)
Setup: Timecourse, 24 Hours
Phenotype: phagocytosis
